PDGFRA
Homo sapiens, Harmonizome dataset LINCS L1000 CMAP CRISPR Knockout Consensus Signatures

platelet-derived growth factor receptor, alpha polypeptide. This gene encodes a cell surface tyrosine kinase receptor for members of the platelet-derived growth factor family. These growth factors are mitogens for cells of mesenchymal origin. The identity of the growth factor bound to a receptor monomer determines whether the functional receptor is a homodimer or a heterodimer, composed of both platelet-derived growth factor receptor alpha and beta polypeptides. Studies suggest that this gene plays a role in organ development, wound healing, and tumor progression. Mutations in this gene have been associated with idiopathic hypereosinophilic syndrome, somatic and familial gastrointestinal stromal tumors, and a variety of other cancers. [provided by RefSeq, Mar 2012] (NCBI Entrez Gene Database, 5156)

Link: https://ncbi.nlm.nih.gov/gene/5156
Set type: gene perturbation
Association: gene-gene associations by differential expression of gene A following perturbation of gene B
Measurement: gene expression by L1000 assay

Increased expression (250):
LTF, STEAP1, AK4, TXNDC9, F13A1, HNMT, PLOD2, TMEM14B, NRGN, TUBB2A, PRKAR2B, CDCA4, ECI2, CAMK2N1, MICAL2, RGS10, CPVL, SERPINF1, ITGAE, ATP5MJ, RAMP1, LRIG1, NUSAP1, FKBP1B, RARRES1,
H2AC25, NSL1, CRYM, COL4A5, NDN, C1orf54, NME5, PEG3, APOC2, PRKCB, RNASE6, SELENOP, SERPINB9, GPX1, CSRP3, FIS1, PLGRKT, TSPAN6, MCUB, ACP3, ASRGL1, APOBEC3G, SNCA, CHKB, GPR183,
LRRC17, VCAN, GCA, LY96, CRYL1, PPP2R3C, NIPSNAP2, DCXR, GOLM1, DIRAS3, BPHL, GADD45G, ATXN1, SLC44A4, STAT3, GSTO1, ARL3, LST1, SUCLG2, MGST3, GTPBP8, CHP1, CLDN10, DYNLT1, FUCA1,
LYN, HERPUD1, MSMB, SPTSSA, IFT52, NDP, DEFB1, KLRB1, ENC1, MYCL, GREB1, GLIPR1, RPS5, PRKACB, IDH2, OGFOD3, ETNK1, LYRM4, SESN1, ZNF226, PDCD10, PFDN5, HOPX, ERGIC3, HAL,
FMO5, NPC2, GNG10, PITPNC1, CETN2, SRC, NUP37, NMU, SAR1B, CTSS, CPD, TCEAL1, CCL5, SLC22A4, PPP3CB, MTMR11, UGP2, MS4A6A, ATP6V1D, ARID4A, SLA, TMEM38B, LYZ, PDP1, C1orf115,
GNPTAB, THYN1, ALDH2, EFHC2, RDH11, TMEM45A, LSM2, SKP1, SERPINA3, LY86, CTSH, SHTN1, CCK, STX8, TNFAIP8, BNIP3L, COMMD8, ORC5, CD2, HLA-DQA1, MED7, FCER1G, CENPU, ALDH9A1, WASHC4,
RESF1, TREM1, LGALS1, STOM, RNASE1, SDHAF3, SLC15A2, PLAAT4, DAZAP2, ALAD, IFT25, MLF1, ARL5A, SKIC8, TSPAN31, CCL20, TM7SF2, FRG1, CD48, RBM3, HOXB2, BIK, SETMAR, JCHAIN, ADAM9,
GOLGA7, CPQ, CMPK1, DRC9, ITGB3BP, OXSM, TMX1, TMEM168, TSNAX, SLC5A6, KRAS, CST3, MDFIC, IGFBP2, GATM, MRPS28, ASH2L, PEX11B, COPS4, AIF1, VRK1, GTF2H5, GLUD1, RAB20, WDR47,
SYK, TMEM165, LTA4H, GOLT1B, RHOT1, SPCS1, NIBAN1, AGA, PON2, MSMO1, TOX3, POLE2, BAG2, GLRX5, CRIP1, ZNF277, MIPEP, ERGIC2, ZBTB18, CNIH1, POLR2G, ABCC4, CCNG1, AKAP7, PLTP,
GALNT1, SLC25A14, TMT1A, LTBP1, GZMK, RAB38, HSD11B1, EPHX1, OLFM4, MS4A4A, HOXA5, CAPG, LILRA2, HPF1, SIVA1, MS4A3, UROD, PDCD4, PKIG, SLC25A12, MAGT1, WFDC2, SFRP1, EAPP, SLC24A3

Decreased expression (249):
FABP4, CCNA2, HSPA1A, KRT14, TIMP3, CCN2, SLC38A1, DYNLL1, AMOTL2, MET, PEG10, TNNC1, EPHA2, CHAC1, AUTS2, MAP7, CRYAB, NEAT1, SPRY2, MX1, STK10, SLCO4A1, TAGLN, GNAS, BMP2,
IFI27, MID1, LAMB1, G0S2, L1CAM, CXCL14, ADGRF5, NAV2, TFPI2, AQP3, MGLL, CEACAM6, DOCK9, P3H2, HSPB8, MAGEA3, ITPRID2, KLF6, ID3, LY6E, EXT1, ATF3, MMP1, HMOX1, PNN,
DDX3X, AEBP1, HSPA9, SIK1, CTSD, MCM2, LCP1, OLFML2A, GABRE, CSRP2, NOTCH1, HBEGF, BGN, CLIC5, PLEKHM1, ABCC1, TRIM29, HK2, SYNM, LGALS3BP, PODXL, ACTC1, LAMB3, EHD3, RHOBTB3,
LARP1, RND3, CD40, FCN3, SPRY4, HNRNPM, ASS1, NDNF, IRAK1, PXDN, ITGA6, ADIRF, NRCAM, RGS16, ID1, SLC7A5, SRRM2, PLXND1, IFIT1, SQSTM1, KRT7, TENT4A, LIPG, BTBD3, MYO1B,
JMJD6, ZBTB20, MYC, NUCLEOLIN, PRKD2, IRS1, HEY1, H2BC5, HNRNPA2B1, SERPINB5, CCND3, FLRT3, SLC2A6, SLCO3A1, PFKFB3, EGR1, ASNS, AKR1B1, PARP12, DGKD, PAN2, CDV3, RET, NDRG1, NOLC1,
CADM1, KANK1, ECM1, VEGFA, APOLD1, IFRD1, PLXNB2, OGT, TIMM17B, IGF1R, NBPF10, PLXNA1, CEACAM5, SEC14L1, BAZ2A, HNRNPH3, MEST, ALAS1, MAGEA12, OSBPL10, ACKR3, RAB8A, PDZD2, TUBB2B, SLC75A1,
LIMCH1, TENM3, TENT5A, COL4A3, DCHS1, HSPA5, AKR1C2, CST1, VWF, GADD45A, SKIC2, MMP3, OAS3, NPIPB3, STC2, SUPV3L1, CKM, KRT17, NOP56, RBM34, ANXA3, CHGB, NR4A2, CDK5RAP3, LAMA5,
SDHA, CASP2, GATAD2A, IMPDH1, MACF1, KLF5, SNRNP70, RASIP1, DNAJB6, TTN, NR4A1, IFI44L, DKFZP586I1420, EPS8L2, GPX3, HNRNPD, MAGEA1, JUP, CXCL2, CTSL, GAREM1, SLIT2, IL6, GPRC5A, SLC20A1,
NXN, AKAP8, KPNB1, CACNA2D2, PELI1, SMARCC2, SGCE, SLC39A8, LAMA3, ZMYND8, HNRNPA1, ISG15, DLX2, ATF4, RBCK1, AZGP1, VPS37B, FLT1, NEBL, NOTCH2NLA, BCAP31, CRABP2, TM4SF1, CDK11A, SDHAP1,
KRT16, EEF1A2, FUT1, CTNND1, RRBP1, ACTA1, MTCL1, SWAP70, PIEZO1, TSPAN7, MYOT, LPIN1, KMT2A, FOSB, SOX4, WARS1, TRIB3, DSG3, GRK5, EXOSC10, TRIO, PRRC2C, C7, SCGN
